Organism: Homo sapiens
Source: BioGRID ORCS
Library: CRISPRn (Hoffman and Nyfeler, 2016) (CRISPRn, knockout, Cas9)
Format: Pool, phenotype screen
Genes scored: 19049
Analysis: RSA
Hit criterion: Score.2 (p-Value) < 0.05
Study: Alimov I (2019), PMID 30647128

Hits (141):
- PYCARD (PYD and CARD domain containing): RSA -18.2
- MEFV (MEFV innate immunity regulator, pyrin): RSA -10.8
- PGD (phosphogluconate dehydrogenase): RSA -9.78
- SUDS3 (SIN3A corepressor complex component SDS3): RSA -9.13
- SMC1A (structural maintenance of chromosomes 1A): RSA -9.11
- IRF8 (interferon regulatory factor 8): RSA -9.05
- IPMK (inositol polyphosphate multikinase): RSA -8.34
- SIN3A (SIN3 transcription regulator family member A): RSA -8.27
- EIF2S3 (eukaryotic translation initiation factor 2 subunit gamma): RSA -8.08
- SMC3 (structural maintenance of chromosomes 3): RSA -8.08
- ETF1 (eukaryotic translation termination factor 1): RSA -8.05
- SLX1A (structure-specific endonuclease subunit SLX1A): RSA -8.05
- SLX1B (structure-specific endonuclease subunit SLX1B): RSA -8.05
- CEBPA (CCAAT enhancer binding protein alpha): RSA -7.86
- PHIP (PHIP subunit of CUL4-Ring ligase complex): RSA -7.82
- SPI1 (Spi-1 proto-oncogene): RSA -7.54
- NKTR (natural killer cell triggering receptor): RSA -7.5
- HSPA5 (heat shock protein family A (Hsp70) member 5): RSA -7.48
- EIF2S1 (eukaryotic translation initiation factor 2 subunit alpha): RSA -7.16
- BOLA2 (bolA family member 2): RSA -7.15
- BOLA2B (bolA family member 2B): RSA -7.15
- ARL6IP1 (ARL6 interacting reticulophagy regulator 1): RSA -6.97
- TMEM265 (transmembrane protein 265): RSA -6.96
- YEATS4 (YEATS domain containing 4): RSA -6.66
- NPIPA5 (nuclear pore complex interacting protein family member A5): RSA -6.22
- PAGR1 (PAXIP1 associated glutamate rich protein 1): RSA -6.21
- NCOA6 (nuclear receptor coactivator 6): RSA -6.2
- EIF1 (eukaryotic translation initiation factor 1): RSA -6.16
- PHB2 (prohibitin 2): RSA -5.85
- GLYR1 (glyoxylate reductase 1 homolog): RSA -5.78
- NPIPA1 (nuclear pore complex interacting protein family member A1): RSA -5.75
- NPIPA3 (nuclear pore complex interacting protein family member A3): RSA -5.75
- NPIPA2 (nuclear pore complex interacting protein family member A2): RSA -5.55
- ITPK1 (inositol-tetrakisphosphate 1-kinase): RSA -5.53
- ZNF263 (zinc finger protein 263): RSA -5.52
- CDC123 (cell division cycle 123): RSA -5.48
- GDPD3 (glycerophosphodiester phosphodiesterase domain containing 3): RSA -5.48
- YRDC (yrdC N6-threonylcarbamoyltransferase domain containing): RSA -5.43
- HSD3B7 (hydroxy-delta-5-steroid dehydrogenase, 3 beta- and steroid delta-isomerase 7): RSA -5.42
- IPPK (inositol-pentakisphosphate 2-kinase): RSA -5.42
- EIF3C (eukaryotic translation initiation factor 3 subunit C): RSA -5.3
- EIF3CL (eukaryotic translation initiation factor 3 subunit C like): RSA -5.3
- EARS2 (glutamyl-tRNA synthetase 2, mitochondrial): RSA -5.09
- MEF2D (myocyte enhancer factor 2D): RSA -5.07
- OR2C1 (olfactory receptor family 2 subfamily C member 1): RSA -5.01
- PAXIP1 (PAX interacting protein 1): RSA -4.99
- DRAXIN (dorsal inhibitory axon guidance protein): RSA -4.96
- CDC42 (cell division cycle 42): RSA -4.96
- CXXC1 (CXXC finger protein 1): RSA -4.95
- RBBP5 (RB binding protein 5, histone lysine methyltransferase complex subunit): RSA -4.93
- XYLT1 (xylosyltransferase 1): RSA -4.92
- ANKS3 (ankyrin repeat and sterile alpha motif domain containing 3): RSA -4.89
- RAD21 (RAD21 cohesin complex component): RSA -4.88
- FARSB (phenylalanyl-tRNA synthetase subunit beta): RSA -4.81
- PRR14 (proline rich 14): RSA -4.81
- EPC1 (enhancer of polycomb 1): RSA -4.76
- TP53TG3 (TP53 target 3): RSA -4.69
- TP53TG3B (TP53 target 3B): RSA -4.69
- TP53TG3C (TP53 target 3C): RSA -4.69
- KMT2D (lysine methyltransferase 2D): RSA -4.67
- IFT38 (intraflagellar transport 38): RSA -4.65
- CLN3 (CLN3 lysosomal/endosomal transmembrane protein, battenin): RSA -4.63
- SPN (sialophorin): RSA -4.61
- SLC35C1 (solute carrier family 35 member C1): RSA -4.56
- STAG2 (STAG2 cohesin complex component): RSA -4.55
- INO80E (INO80 complex subunit E): RSA -4.54
- REP15 (RAB15 effector protein): RSA -4.51
- FLYWCH2 (FLYWCH family member 2): RSA -4.45
- VILL (villin like): RSA -4.33
- SAMD1 (sterile alpha motif domain containing 1): RSA -4.31
- GSPT1 (G1 to S phase transition 1): RSA -4.3
- FAM162A (family with sequence similarity 162 member A): RSA -4.27
- ZNF75A (zinc finger protein 75A): RSA -4.24
- TP53TG3D (TP53 target 3D): RSA -4.23
- CRISPLD2 (cysteine rich secretory protein LCCL domain containing 2): RSA -4.21
- CLDN6 (claudin 6): RSA -4.15
- SRCAP-AS1 (SRCAP antisense RNA 1): RSA -4.14
- PCDHB3 (protocadherin beta 3): RSA -4.13
- OR1F1 (olfactory receptor family 1 subfamily F member 1): RSA -4.11
- UBALD1 (UBA like domain containing 1): RSA -4.1
- RBM39 (RNA binding motif protein 39): RSA -4.08
- SYNGR1 (synaptogyrin 1): RSA -4.08
- EIF2B2 (eukaryotic translation initiation factor 2B subunit beta): RSA -4.08
- GRPEL1 (GrpE like 1, mitochondrial): RSA -4.08
- NSUN6 (NOP2/Sun RNA methyltransferase 6): RSA -4.05
- DNAJA2 (DnaJ heat shock protein family (Hsp40) member A2): RSA -4.05
- TNFRSF12A (TNF receptor superfamily member 12A): RSA -4.04
- COMMD8 (COMM domain containing 8): RSA -4.02
- PAQR4 (progestin and adipoQ receptor family member 4): RSA -4.01
- SULT1A4 (sulfotransferase family 1A member 4): RSA -4.01
- SULT1A3 (sulfotransferase family 1A member 3): RSA -4.01
- TSBP1 (testis expressed basic protein 1): RSA -4.01
- EIF2S2 (eukaryotic translation initiation factor 2 subunit beta): RSA -4
- NLRC3 (NLR family CARD domain containing 3): RSA -3.99
- PLA2G10 (phospholipase A2 group X): RSA -3.98
- ZNF747 (zinc finger protein 747): RSA -3.97
- COX8C (cytochrome c oxidase subunit 8C): RSA -3.97
- SAP30BP (SAP30 binding protein): RSA -3.96
- HSP90AA1 (heat shock protein 90 alpha family class A member 1): RSA -3.9
- STX4 (syntaxin 4): RSA -3.9
- DNAJC5G (DnaJ heat shock protein family (Hsp40) member C5 gamma): RSA -3.87
- HK1 (hexokinase 1): RSA -3.83
- PRELID3B (PRELI domain containing 3B): RSA -3.82
- BRD1 (bromodomain containing 1): RSA -3.82
- CPVL (carboxypeptidase vitellogenic like): RSA -3.8
- OMA1 (OMA1 zinc metallopeptidase): RSA -3.78
- DCTN5 (dynactin subunit 5): RSA -3.77
- GSG1L (GSG1 like): RSA -3.76
- NTAN1 (N-terminal asparagine amidase): RSA -3.75
- EYA1 (EYA transcriptional coactivator and phosphatase 1): RSA -3.74
- CLEC16A (C-type lectin domain containing 16A): RSA -3.74
- DCUN1D3 (defective in cullin neddylation 1 domain containing 3): RSA -3.73
- CARS1 (cysteinyl-tRNA synthetase 1): RSA -3.73
- EIF2B4 (eukaryotic translation initiation factor 2B subunit delta): RSA -3.73
- CDC73 (cell division cycle 73): RSA -3.71
- PGAM4 (phosphoglycerate mutase family member 4): RSA -3.68
- DOK5 (docking protein 5): RSA -3.67
- VCL (vinculin): RSA -3.66
- TEX28 (testis expressed 28): RSA -3.65
- B3GNT8 (UDP-GlcNAc:betaGal beta-1,3-N-acetylglucosaminyltransferase 8): RSA -3.57
- DOC2A (double C2 domain alpha): RSA -3.57
- TMEM184B (transmembrane protein 184B): RSA -3.56
- CARMIL2 (capping protein regulator and myosin 1 linker 2): RSA -3.54
- MUC15 (mucin 15, cell surface associated): RSA -3.53
- CSE1L (chromosome segregation 1 like): RSA -3.53
- ORAI3 (ORAI calcium release-activated calcium modulator 3): RSA -3.51
- TEX47 (testis expressed 47): RSA -3.51
- DNAJA3 (DnaJ heat shock protein family (Hsp40) member A3): RSA -3.5
- TPSG1 (tryptase gamma 1): RSA -3.5
- HID1 (HID1 domain containing): RSA -3.49
- TLCD3B (TLC domain containing 3B): RSA -3.48
- ATF7 (activating transcription factor 7): RSA -3.47
- PHKG2 (phosphorylase kinase catalytic subunit gamma 2): RSA -3.47
- TNP2 (transition protein 2): RSA -3.46
- GLTPD2 (glycolipid transfer protein domain containing 2): RSA -3.46
- CORO1A (coronin 1A): RSA -3.46
- FBRS (fibrosin): RSA -3.46
- TMEM181 (transmembrane protein 181): RSA -3.46
- C16orf89 (chromosome 16 open reading frame 89): RSA -3.45
- SLC1A5 (solute carrier family 1 member 5): RSA -3.44
- TOMM7 (translocase of outer mitochondrial membrane 7): RSA -3.44

Screen: Inflammasome activation genes in THP-1, BAA473 (11-oxo-12S-hydroxylithocholic acid methyl ester) 75 µM
Inflammasome induced  pyroptosis (inflammasome-associated cell death) was used as a read-out
Cells: THP-1 (Monocytic Leukemia Cell Line)
Setup: Drug Exposure, 9 Days, BAA473 (11-oxo-12S-hydroxylithocholic acid methyl ester) 75 µM
Phenotype: pyroptosis
